# CPC001 HA1E 24H-naltrindole hydrochloride-10.0

Organism: Homo sapiens
Source: Enrichr library LINCS L1000 Chem Pert
Set type: genes differentially expressed after treatment with a drug or compound
Resource: https://clue.io/

Up-regulated or higher (59):
ABAT, ABCA1, ABCB6, ABR, ACBD3, ADAM28, AHR, ANKRD10, ARID4B, ARPP19, ARSD, ATP2B2, ATP6V0A1, BAX, CAPZA2, CBLL1, CEP76, CHAC1, CLCNKB, CPNE6, CPOX, CS, CTNNAL1, CYP1A2, CYP2E1,
EIF1AX, FBXO9, FOXM1, FSD1, GNAZ, H2BC8, HMGB3, HTR5A, IER3, IL6ST, INO80B, ITGA10, ITGB1BP1, KCNK15, KDM4A, KERA, LOC100508797, MAPKBP1, MOG, NPR1, NR0B1, NR0B2, OSBPL7, P2RY13, PTMA,
PUS7L, RASGRP2, RBKS, RNF167, SFN, SNAP25, SNX11, WASHC3, YME1L1

Down-regulated or lower (49):
- ACRV1 (acrosomal vesicle protein 1)
- AKR1C1 (aldo-keto reductase family 1 member C1)
- AP1S1 (adaptor related protein complex 1 subunit sigma 1)
- AP1S2 (adaptor related protein complex 1 subunit sigma 2)
- APC (APC regulator of Wnt signaling pathway)
- APC2 (APC regulator of Wnt signaling pathway 2)
- ARHGAP35 (Rho GTPase activating protein 35)
- ARPP19 (cAMP regulated phosphoprotein 19)
- ASPH (aspartate beta-hydroxylase)
- ATP6V1D (ATPase H+ transporting V1 subunit D)
- ATRX (ATRX chromatin remodeler)
- ATXN7L1 (ataxin 7 like 1)
- AURKA (aurora kinase A)
- B4GALT7 (beta-1,4-galactosyltransferase 7)
- B9D2 (B9 domain containing 2)
- C10orf95 (chromosome 10 open reading frame 95)
- CASP1 (caspase 1)
- CBFA2T2 (CBFA2/RUNX1 partner transcriptional co-repressor 2)
- CD69 (CD69 molecule)
- CLDN7 (claudin 7)
- COL11A2 (collagen type XI alpha 2 chain)
- DEPDC1 (DEP domain containing 1)
- DHRS2 (dehydrogenase/reductase 2)
- DICER1 (dicer 1, ribonuclease III)
- DLEC1 (DLEC1 cilia and flagella associated protein)
- DNAJC4 (DnaJ heat shock protein family (Hsp40) member C4)
- DPYD (dihydropyrimidine dehydrogenase)
- E2F4 (E2F transcription factor 4)
- EHD1 (EH domain containing 1)
- ELAVL4 (ELAV like RNA binding protein 4)
- EN1 (engrailed homeobox 1)
- EPB41L1 (erythrocyte membrane protein band 4.1 like 1)
- GADD45B (growth arrest and DNA damage inducible beta)
- HCG4B (HLA complex group 4B)
- HSPB1 (heat shock protein family B (small) member 1)
- IER3IP1 (immediate early response 3 interacting protein 1)
- IGFBP1 (insulin like growth factor binding protein 1)
- IL6ST (interleukin 6 cytokine family signal transducer)
- KCTD5 (potassium channel tetramerization domain containing 5)
- NRP1 (neuropilin 1)
- NTRK2 (neurotrophic receptor tyrosine kinase 2)
- PLEKHJ1 (pleckstrin homology domain containing J1)
- PRB1 (proline rich protein BstNI subfamily 1)
- PTGS1 (prostaglandin-endoperoxide synthase 1)
- SLC25A5 (solute carrier family 25 member 5)
- TIPARP (TCDD inducible poly(ADP-ribose) polymerase)
- ZNF821 (zinc finger protein 821)
- ZNF862 (zinc finger protein 862)
- ZSCAN2 (zinc finger and SCAN domain containing 2)
